Gene set: CPC014 VCAP 6H-stk397047-10.0
Species: Homo sapiens
Database: Enrichr library LINCS L1000 Chem Pert
Set type: genes differentially expressed after treatment with a drug or compound
Resource: https://clue.io/

Up-regulated or higher (30):
AFF1, APOE, ARHGAP19, ARHGAP33, ARHGAP35, AURKA, BRWD1, C11orf71, CA4, CCDC59, CD44, CLCA2, CLCN4, FOXC2, GLP2R, HDAC6, HEMK1, HNF4G, HOMER2, HSPH1, ICAM3, ITIH3, JPT2, MBNL1, MSX1,
NOTCH1, PRCP, SIRT3, UGDH, ZNF586

Down-regulated or lower (14):
- AKT3 (AKT serine/threonine kinase 3)
- BCKDHB (branched chain keto acid dehydrogenase E1 subunit beta)
- BCKDK (branched chain keto acid dehydrogenase kinase)
- BCL10 (BCL10 immune signaling adaptor)
- CLOCK (clock circadian regulator)
- CRB1 (crumbs cell polarity complex component 1)
- GSTZ1 (glutathione S-transferase zeta 1)
- HHEX (hematopoietically expressed homeobox)
- HSD17B12 (hydroxysteroid 17-beta dehydrogenase 12)
- LHX1 (LIM homeobox 1)
- LYRM1 (LYR motif containing 1)
- MTERF3 (mitochondrial transcription termination factor 3)
- SMNDC1 (survival motor neuron domain containing 1)
- TRAM2 (translocation associated membrane protein 2)
